Organism: Homo sapiens
Source: Harmonizome dataset Tahoe Therapeutics Tahoe 100M Perturbation Atlas
Set type: drug perturbation
Association: gene-drug perturbation associations by differential expression of gene following drug perturbation
Measurement: gene expression by RNA-seq

Increased expression (100):
- IGFBP3 (insulin like growth factor binding protein 3)
- COL6A3 (collagen type VI alpha 3 chain)
- LOXL2 (lysyl oxidase like 2)
- CDH13 (cadherin 13)
- VEGFA (vascular endothelial growth factor A)
- MYH9 (myosin heavy chain 9)
- PLEC (plectin)
- ASPH (aspartate beta-hydroxylase)
- NKAIN3 (sodium/potassium transporting ATPase interacting 3)
- APP (amyloid beta precursor protein)
- ENO1 (enolase 1)
- SCD (stearoyl-CoA desaturase)
- AHNAK (AHNAK nucleoprotein)
- NFE2L1 (NFE2 like bZIP transcription factor 1)
- NALF1 (NALCN channel auxiliary factor 1)
- IFI6 (interferon alpha inducible protein 6)
- ECE1 (endothelin converting enzyme 1)
- EEF2 (eukaryotic translation elongation factor 2)
- MT2A (metallothionein 2A)
- CALR (calreticulin)
- COL5A1 (collagen type V alpha 1 chain)
- HSP90AB1 (heat shock protein 90 alpha family class B member 1)
- EFNA5 (ephrin A5)
- IGFBP7 (insulin like growth factor binding protein 7)
- WWTR1 (WW domain containing transcription regulator 1)
- ZBTB20 (zinc finger and BTB domain containing 20)
- B2M (beta-2-microglobulin)
- PPP1R15A (protein phosphatase 1 regulatory subunit 15A)
- FBXL13 (F-box and leucine rich repeat protein 13)
- PCBP2 (poly(rC) binding protein 2)
- RPS12 (ribosomal protein S12)
- RPS18 (ribosomal protein S18)
- RPL3 (ribosomal protein L3)
- LAMC1 (laminin subunit gamma 1)
- MAGI2 (membrane associated guanylate kinase, WW and PDZ domain containing 2)
- IMMP2L (inner mitochondrial membrane peptidase subunit 2)
- MAP4K4 (mitogen-activated protein kinase kinase kinase kinase 4)
- ZBTB38 (zinc finger and BTB domain containing 38)
- ST3GAL1 (ST3 beta-galactoside alpha-2,3-sialyltransferase 1)
- COL3A1 (collagen type III alpha 1 chain)
- HLA-A (major histocompatibility complex, class I, A)
- HYOU1 (hypoxia up-regulated 1)
- ITGA2 (integrin subunit alpha 2)
- ITGA3 (integrin subunit alpha 3)
- EIF2AK2 (eukaryotic translation initiation factor 2 alpha kinase 2)
- PLEKHA4 (pleckstrin homology domain containing A4)
- FAT1 (FAT atypical cadherin 1)
- ITGB1 (integrin subunit beta 1)
- OSMR (oncostatin M receptor)
- KLF7 (KLF transcription factor 7)
- ADAM12 (ADAM metallopeptidase domain 12)
- STAT1 (signal transducer and activator of transcription 1)
- PALM2AKAP2 (PALM2 and AKAP2 fusion)
- CANX (calnexin)
- FBXL17 (F-box and leucine rich repeat protein 17)
- PARP14 (poly(ADP-ribose) polymerase family member 14)
- RPS3 (ribosomal protein S3)
- SLC4A7 (solute carrier family 4 member 7)
- TIMP1 (TIMP metallopeptidase inhibitor 1)
- YWHAH (tyrosine 3-monooxygenase/tryptophan 5-monooxygenase activation protein eta)
- MACF1 (microtubule actin crosslinking factor 1)
- PKM (pyruvate kinase M1/2)
- PDLIM5 (PDZ and LIM domain 5)
- CDC42BPA (CDC42 binding protein kinase alpha)
- PAPPA2 (pappalysin 2)
- HSPA8 (heat shock protein family A (Hsp70) member 8)
- DPYSL2 (dihydropyrimidinase like 2)
- APLP2 (amyloid beta precursor like protein 2)
- ATF4 (activating transcription factor 4)
- CFB (complement factor B)
- FER (FER tyrosine kinase)
- FBXL7 (F-box and leucine rich repeat protein 7)
- TBC1D5 (TBC1 domain family member 5)
- WWOX (WW domain containing oxidoreductase)
- FBN1 (fibrillin 1)
- NRP1 (neuropilin 1)
- NAV1 (neuron navigator 1)
- ANKRD11 (ankyrin repeat domain 11)
- TPM3 (tropomyosin 3)
- SQSTM1 (sequestosome 1)
- FLNB (filamin B)
- SEPTIN9 (septin 9)
- C1R (complement C1r)
- WARS1 (tryptophanyl-tRNA synthetase 1)
- CTSL (cathepsin L)
- PRELID2 (PRELI domain containing 2)
- TTC28 (tetratricopeptide repeat domain 28)
- HLA-C (major histocompatibility complex, class I, C)
- TRPS1 (transcriptional repressor GATA binding 1)
- NAV2 (neuron navigator 2)
- GFPT2 (glutamine--fructose-6-phosphate transaminase 2)
- SLC7A11 (solute carrier family 7 member 11)
- DYNC1H1 (dynein cytoplasmic 1 heavy chain 1)
- SKAP2 (src kinase associated phosphoprotein 2)
- SARS1 (seryl-tRNA synthetase 1)
- CAMK2D (calcium/calmodulin dependent protein kinase II delta)
- GARS1 (glycyl-tRNA synthetase 1)
- CTNNA1 (catenin alpha 1)
- OS9 (OS9 endoplasmic reticulum lectin)
- COL4A1 (collagen type IV alpha 1 chain)

Decreased expression (100):
- COL1A1 (collagen type I alpha 1 chain)
- GAPDH (glyceraldehyde-3-phosphate dehydrogenase)
- TIMP3 (TIMP metallopeptidase inhibitor 3)
- SERPINE1 (serpin family E member 1)
- CXCL8 (C-X-C motif chemokine ligand 8)
- FN1 (fibronectin 1)
- IER3 (immediate early response 3)
- LOX (lysyl oxidase)
- TRIO (trio Rho guanine nucleotide exchange factor)
- COL1A2 (collagen type I alpha 2 chain)
- HSP90B1 (heat shock protein 90 beta family member 1)
- HSPA5 (heat shock protein family A (Hsp70) member 5)
- VIM (vimentin)
- PLOD2 (procollagen-lysine,2-oxoglutarate 5-dioxygenase 2)
- ACTG1 (actin gamma 1)
- F3 (coagulation factor III, tissue factor)
- EXT1 (exostosin glycosyltransferase 1)
- CADM1 (cell adhesion molecule 1)
- CALD1 (caldesmon 1)
- NDRG1 (N-myc downstream regulated 1)
- FNDC3B (fibronectin type III domain containing 3B)
- SPAG9 (sperm associated antigen 9)
- PABPC1 (poly(A) binding protein cytoplasmic 1)
- ALCAM (activated leukocyte cell adhesion molecule)
- CD44 (CD44 molecule (IN blood group))
- UBR5 (ubiquitin protein ligase E3 component n-recognin 5)
- GOLGA4 (golgin A4)
- RPL35A (ribosomal protein L35a)
- TFPI (tissue factor pathway inhibitor)
- TMEM158 (transmembrane protein 158)
- SPARC (secreted protein acidic and cysteine rich)
- TM4SF1 (transmembrane 4 L six family member 1)
- ATP13A3 (ATPase 13A3)
- PTMA (prothymosin alpha)
- LMAN1 (lectin, mannose binding 1)
- TMSB10 (thymosin beta 10)
- TGFBI (transforming growth factor beta induced)
- ELL2 (elongation factor for RNA polymerase II 2)
- RAB1A (RAB1A, member RAS oncogene family)
- TMSB4X (thymosin beta 4 X-linked)
- RICTOR (RPTOR independent companion of MTOR complex 2)
- S100A9 (S100 calcium binding protein A9)
- SERPINE2 (serpin family E member 2)
- RRBP1 (ribosome binding protein 1)
- SOD2 (superoxide dismutase 2)
- WSB1 (WD repeat and SOCS box containing 1)
- ADAMTS6 (ADAM metallopeptidase with thrombospondin type 1 motif 6)
- ZNF292 (zinc finger protein 292)
- PFKFB4 (6-phosphofructo-2-kinase/fructose-2,6-biphosphatase 4)
- CAVIN1 (caveolae associated protein 1)
- EPS8 (EGFR pathway substrate 8, signaling adaptor)
- TPT1 (tumor protein, translationally-controlled 1)
- RAB2A (RAB2A, member RAS oncogene family)
- TMEM263 (transmembrane protein 263)
- TTC3 (tetratricopeptide repeat domain 3)
- MTDH (metadherin)
- HYCC1 (hyccin PI4KA lipid kinase complex subunit 1)
- RBMS3 (RNA binding motif single stranded interacting protein 3)
- ITGA5 (integrin subunit alpha 5)
- VDAC1 (voltage dependent anion channel 1)
- LTBP1 (latent transforming growth factor beta binding protein 1)
- ERRFI1 (ERBB receptor feedback inhibitor 1)
- TFG (trafficking from ER to golgi regulator)
- HILPDA (hypoxia inducible lipid droplet associated)
- ERO1A (endoplasmic reticulum oxidoreductase 1 alpha)
- CD109 (CD109 molecule)
- SEC24A (SEC24 homolog A, COPII component)
- KDM3A (lysine demethylase 3A)
- RLF (RLF zinc finger)
- FRMD4A (FERM domain containing 4A)
- LIMS1 (LIM zinc finger domain containing 1)
- KPNB1 (karyopherin subunit beta 1)
- SEC24D (SEC24 homolog D, COPII component)
- TRAM1 (translocation associated membrane protein 1)
- INHBA (inhibin subunit beta A)
- SLC7A2 (solute carrier family 7 member 2)
- ZFAND3 (zinc finger AN1-type containing 3)
- ARFGAP3 (ARF GTPase activating protein 3)
- QKI (QKI, KH domain containing RNA binding)
- MRTFA (myocardin related transcription factor A)
- MAML2 (mastermind like transcriptional coactivator 2)
- POTEF (POTE ankyrin domain family member F)
- ADM (adrenomedullin)
- SEC31A (SEC31 homolog A, COPII component)
- HIP1 (huntingtin interacting protein 1)
- COPB2 (coat protein complex I subunit beta 2)
- CAMTA1 (calmodulin binding transcription activator 1)
- TSC22D2 (TSC22 domain family member 2)
- COPA (coat protein complex I subunit alpha)
- RBM39 (RNA binding motif protein 39)
- MARCHF6 (membrane associated ring-CH-type finger 6)
- PDIA5 (protein disulfide isomerase family A member 5)
- NEDD4L (NEDD4 like E3 ubiquitin protein ligase)
- CNTN5 (contactin 5)
- TRA2A (transformer 2 alpha homolog)
- UBE2E2 (ubiquitin conjugating enzyme E2 E2)
- ESYT2 (extended synaptotagmin 2)
- USP3 (ubiquitin specific peptidase 3)
- PRRC1 (proline rich coiled-coil 1)
- MYO10 (myosin X)

Gene list: Neratinib (maleate)_HS-578T
Neratinib (maleate) perturbation in HS-578T cell line (Tahoe Therapeutics)
